# γ-Oryzanol_COLO 205

Organism: Homo sapiens
Source: Harmonizome dataset Tahoe Therapeutics Tahoe 100M Perturbation Atlas
Set type: drug perturbation
Association: gene-drug perturbation associations by differential expression of gene following drug perturbation
Measurement: gene expression by RNA-seq

γ-Oryzanol perturbation in COLO 205 cell line (Tahoe Therapeutics)

Increased expression (100):
- B2M (beta-2-microglobulin)
- LMO7 (LIM domain 7)
- SYNE2 (spectrin repeat containing nuclear envelope protein 2)
- RNF213 (ring finger protein 213)
- MBNL2 (muscleblind like splicing regulator 2)
- EPSTI1 (epithelial stromal interaction 1)
- PARP14 (poly(ADP-ribose) polymerase family member 14)
- FNDC3B (fibronectin type III domain containing 3B)
- ZMYND8 (zinc finger MYND-type containing 8)
- HSP90B1 (heat shock protein 90 beta family member 1)
- CCNL1 (cyclin L1)
- DSPP (dentin sialophosphoprotein)
- LYZ (lysozyme)
- ZNF292 (zinc finger protein 292)
- STAT1 (signal transducer and activator of transcription 1)
- GMDS (GDP-mannose 4,6-dehydratase)
- DNAJC15 (DnaJ heat shock protein family (Hsp40) member C15)
- RAD51B (RAD51 paralog B)
- EGLN3 (egl-9 family hypoxia inducible factor 3)
- ZKSCAN1 (zinc finger with KRAB and SCAN domains 1)
- ENO1 (enolase 1)
- EXT1 (exostosin glycosyltransferase 1)
- NPSR1 (neuropeptide S receptor 1)
- ITGA6 (integrin subunit alpha 6)
- GFPT1 (glutamine--fructose-6-phosphate transaminase 1)
- TSC22D1 (TSC22 domain family member 1)
- BTBD9 (BTB domain containing 9)
- TRIO (trio Rho guanine nucleotide exchange factor)
- P4HA1 (prolyl 4-hydroxylase subunit alpha 1)
- NFAT5 (nuclear factor of activated T cells 5)
- TSHZ2 (teashirt zinc finger homeobox 2)
- RIGI (RNA sensor RIG-I)
- ARHGAP26 (Rho GTPase activating protein 26)
- MX1 (MX dynamin like GTPase 1)
- PLOD2 (procollagen-lysine,2-oxoglutarate 5-dioxygenase 2)
- PHF3 (PHD finger protein 3)
- EPS8 (EGFR pathway substrate 8, signaling adaptor)
- IGFBP3 (insulin like growth factor binding protein 3)
- FOS (Fos proto-oncogene, AP-1 transcription factor subunit)
- SP100 (SP100 nuclear body protein)
- DST (dystonin)
- DDX60 (DExD/H-box helicase 60)
- GOLGB1 (golgin B1)
- VMP1 (vacuole membrane protein 1)
- NEDD9 (neural precursor cell expressed, developmentally down-regulated 9)
- MAML2 (mastermind like transcriptional coactivator 2)
- KIF16B (kinesin family member 16B)
- STS (steroid sulfatase)
- CYP3A5 (cytochrome P450 family 3 subfamily A member 5)
- DNAJC3 (DnaJ heat shock protein family (Hsp40) member C3)
- UBR2 (ubiquitin protein ligase E3 component n-recognin 2)
- EZR (ezrin)
- EGR1 (early growth response 1)
- ERCC5 (ERCC excision repair 5, endonuclease)
- PLA2G2A (phospholipase A2 group IIA)
- FNDC3A (fibronectin type III domain containing 3A)
- GCLC (glutamate-cysteine ligase catalytic subunit)
- SORBS1 (sorbin and SH3 domain containing 1)
- AREG (amphiregulin)
- PRKCA (protein kinase C alpha)
- PGK1 (phosphoglycerate kinase 1)
- ADAM10 (ADAM metallopeptidase domain 10)
- TMED2 (transmembrane p24 trafficking protein 2)
- DSCAM (DS cell adhesion molecule)
- PCED1B (PC-esterase domain containing 1B)
- PADI1 (peptidyl arginine deiminase 1)
- AFF1 (ALF transcription elongation factor 1)
- RAB6A (RAB6A, member RAS oncogene family)
- DGKH (diacylglycerol kinase eta)
- IGF1R (insulin like growth factor 1 receptor)
- SSH2 (slingshot protein phosphatase 2)
- AKAP13 (A-kinase anchoring protein 13)
- MUC20 (mucin 20, cell surface associated)
- TAOK3 (TAO kinase 3)
- DDX60L (DExD/H-box 60 like)
- GRK3 (G protein-coupled receptor kinase 3)
- COPA (coat protein complex I subunit alpha)
- APOL1 (apolipoprotein L1)
- CSTPP1 (centriolar satellite-associated tubulin polyglutamylase complex regulator 1)
- IFIT3 (interferon induced protein with tetratricopeptide repeats 3)
- IFIT2 (interferon induced protein with tetratricopeptide repeats 2)
- DSTN (destrin, actin depolymerizing factor)
- MX2 (MX dynamin like GTPase 2)
- PPFIBP1 (PPFIB scaffold protein 1)
- ZFP36L1 (ZFP36 like 1 zinc finger CCCH-type)
- GRIN2B (glutamate ionotropic receptor NMDA type subunit 2B)
- BCLAF1 (BCL2 associated transcription factor 1)
- AKAP9 (A-kinase anchoring protein 9)
- SF3B1 (splicing factor 3b subunit 1)
- ARHGEF38 (Rho guanine nucleotide exchange factor 38)
- LPP (LIM domain containing preferred translocation partner in lipoma)
- MACC1 (MET transcriptional regulator MACC1)
- PTK2 (protein tyrosine kinase 2)
- SCARB1 (scavenger receptor class B member 1)
- RAB11FIP1 (RAB11 family interacting protein 1)
- LRBA (LPS responsive beige-like anchor protein)
- VEGFA (vascular endothelial growth factor A)
- CALR (calreticulin)
- LOC102724023 (glutamine amidotransferase class 1 domain containing 3B)
- OS9 (OS9 endoplasmic reticulum lectin)

Decreased expression (100):
- GAPDH (glyceraldehyde-3-phosphate dehydrogenase)
- TPT1 (tumor protein, translationally-controlled 1)
- HSPA5 (heat shock protein family A (Hsp70) member 5)
- RHOBTB3 (Rho related BTB domain containing 3)
- RPS6 (ribosomal protein S6)
- RPLP1 (ribosomal protein lateral stalk subunit P1)
- RPL34 (ribosomal protein L34)
- HLA-C (major histocompatibility complex, class I, C)
- RPL35A (ribosomal protein L35a)
- LOC112694756 (uncharaterized LOC112694756)
- RPL23 (ribosomal protein L23)
- B4GALT5 (beta-1,4-galactosyltransferase 5)
- RNF43 (ring finger protein 43)
- RPL7L1 (ribosomal protein L7 like 1)
- RPL19 (ribosomal protein L19)
- IRF2BP2 (interferon regulatory factor 2 binding protein 2)
- LCN2 (lipocalin 2)
- RPL26 (ribosomal protein L26)
- ANKRD10 (ankyrin repeat domain 10)
- SREBF2 (sterol regulatory element binding transcription factor 2)
- S100A6 (S100 calcium binding protein A6)
- HNRNPA2B1 (heterogeneous nuclear ribonucleoprotein A2/B1)
- RUNX1 (RUNX family transcription factor 1)
- RPLP0 (ribosomal protein lateral stalk subunit P0)
- ARL6IP1 (ARL6 interacting reticulophagy regulator 1)
- GNAS (GNAS complex locus)
- SERINC5 (serine incorporator 5)
- SDC4 (syndecan 4)
- RPS24 (ribosomal protein S24)
- RPL12 (ribosomal protein L12)
- EIF1 (eukaryotic translation initiation factor 1)
- SHB (SH2 domain containing adaptor protein B)
- ATP11A (ATPase phospholipid transporting 11A)
- SCD (stearoyl-CoA desaturase)
- HMGB1 (high mobility group box 1)
- AHI1 (Abelson helper integration site 1)
- MARCHF6 (membrane associated ring-CH-type finger 6)
- HBS1L (HBS1 like translational GTPase)
- RPL11 (ribosomal protein L11)
- RPL30 (ribosomal protein L30)
- NRIP1 (nuclear receptor interacting protein 1)
- MGAT5 (alpha-1,6-mannosylglycoprotein 6-beta-N-acetylglucosaminyltransferase)
- SIPA1L2 (signal induced proliferation associated 1 like 2)
- RPS28 (ribosomal protein S28)
- HDLBP (high density lipoprotein binding protein)
- RPS8 (ribosomal protein S8)
- HMGB2 (high mobility group box 2)
- RRBP1 (ribosome binding protein 1)
- RPS23 (ribosomal protein S23)
- VPS37B (VPS37B subunit of ESCRT-I)
- RPS13 (ribosomal protein S13)
- GLO1 (glyoxalase I)
- RPL27A (ribosomal protein L27a)
- HLA-A (major histocompatibility complex, class I, A)
- HDAC4 (histone deacetylase 4)
- FUS (FUS DNA/RNA binding protein)
- FOXO3 (forkhead box O3)
- SH3RF1 (SH3 domain containing ring finger 1)
- SENP5 (SUMO specific peptidase 5)
- SPRED1 (sprouty related EVH1 domain containing 1)
- HLA-E (major histocompatibility complex, class I, E)
- RPS4X (ribosomal protein S4 X-linked)
- ACTN4 (actinin alpha 4)
- IER3 (immediate early response 3)
- RPL38 (ribosomal protein L38)
- PPDPF (pancreatic progenitor cell differentiation and proliferation factor)
- WWOX (WW domain containing oxidoreductase)
- ACSL4 (acyl-CoA synthetase long chain family member 4)
- TNFRSF10B (TNF receptor superfamily member 10b)
- MSI2 (musashi RNA binding protein 2)
- SEC62 (SEC62 preprotein translocation factor)
- PRSS2 (serine protease 2)
- RPS16 (ribosomal protein S16)
- COX4I1 (cytochrome c oxidase subunit 4I1)
- CD164 (CD164 molecule)
- COX6A1 (cytochrome c oxidase subunit 6A1)
- H3-3B (H3.3 histone B)
- FBXO9 (F-box protein 9)
- TTC39B (tetratricopeptide repeat domain 39B)
- KPNA1 (karyopherin subunit alpha 1)
- HIBADH (3-hydroxyisobutyrate dehydrogenase)
- TMSB10 (thymosin beta 10)
- TMEM51 (transmembrane protein 51)
- RPL7 (ribosomal protein L7)
- RPL32 (ribosomal protein L32)
- RPLP2 (ribosomal protein lateral stalk subunit P2)
- HYCC2 (hyccin PI4KA lipid kinase complex subunit 2)
- MECP2 (methyl-CpG binding protein 2)
- S100A9 (S100 calcium binding protein A9)
- MATR3 (matrin 3)
- ITGB8 (integrin subunit beta 8)
- ARF1 (ARF GTPase 1)
- ATP5F1E (ATP synthase F1 subunit epsilon)
- NFE2L2 (NFE2 like bZIP transcription factor 2)
- CACUL1 (CDK2 associated cullin domain 1)
- GNB1 (G protein subunit beta 1)
- HNRNPD (heterogeneous nuclear ribonucleoprotein D)
- ELP4 (elongator acetyltransferase complex subunit 4)
- PHIP (PHIP subunit of CUL4-Ring ligase complex)
- MKLN1 (muskelin 1)
